BTN3A1
Homo sapiens, CM4AI KOLF21J CRISPRi Gene Perturbation Atlas, Harmonizome

Up-regulated genes (242):
ELAVL4, UNC45B, MS4A15, ITGB3, STAT5B, HSPA9, NLRP9, ACTL10, SERINC4, BAZ1B, PRG4, OR1D2, ASMT, LRG1, USP9X, WFDC6, BIRC3, SEC13, SERPINA11, IL6, H1-6, BAIAP3, IL36G, C1QL2, GBP2,
SMTNL1, CASP4, IRF8, PALLD, SIGLEC15, DMRT1, SH3TC2, PCDH18, ADAMTSL5, CAGE1, XAB2, PRODH2, SGSM1, ATOH1, TM4SF19, SNX30, ZMYND15, LGI2, ART1, LGALS2, TMIGD3, PRB3, COL6A3, MAP7D2, SIRPB2,
CBLN1, MAGIX, KCNT1, ARMH4, OR11A1, SLC28A2, IMPG2, FAM3D, HKDC1, DRC11, SPDEF, ATP1A4, P2RX6, SZRD1, TBPL2, ELFN2, SCUBE2, GZMM, B3GNT9, NUTM2F, CYP3A43, RHOXF2, SEMA4D, APOL6, LGALS14,
TMEM238L, RNF145, CDK13, PIK3C2G, C17orf113, NPIPB15, CEACAM19, STKLD1, CFAP65, TLR8, ASCL2, LTN1, CCL3L3, TMPRSS11F, ZC2HC1B, CYP2C19, ST8SIA5, INTS4, FGF4, SHISA7, YPEL4, TMEM217, GSTM2, GCAT, GRAP2,
CYP26A1, IFITM10, CD8B, ARRDC2, OCRL, CTXND1, ZNF556, TPH1, MPZL1, CYLC2, ZFP57, IL1R1, HCLS1, RERGL, PTPRQ, PTPN7, MS4A12, LOXL4, FBXL22, ADAM12, ABCA9, PROZ, ABI3, SLC52A1, GOLGA8R,
CDC20B, ZNF561, CHADL, GCOM1, ZNF541, ASAH2, IFT70B, NRIP1, SAXO5, MAP1LC3C, DEFB131B, CXCR4, APOBEC3G, ACSS1, KCNS1, HES3, RPS6KB2, CNTFR, PDF, FAM25A, MSANTD5, BCL2A1, ADGRE5, PNMA5, GUCY1A1,
ERAS, RFLNB, RAB44, CFAP99, TDRD10, LMNTD1, ZNF365, UNC13C, C11orf87, DRC9, ELOVL2, GPR137C, CNR1, ARHGAP9, ITPKA, SH2D6, RNF17, ANKRD36, CHRNA10, WNT4, WDR93, KASH5, SLC38A2, NYX, ATXN7L1,
CELA2A, CLNK, PAGR1, ARL14EPL, NKX3-2, MOBP, AKR1C3, SUGP2, ARHGAP20, MIA, SERP1, ZNF500, ANGPTL7, CLCN7, TMEM132D, SLC26A9, GGH, SLC4A1, CRAT, EPHB4, DIS3, SLIT1, FAM177B, DCDC2B, CALHM1,
GEM, ARSH, CLBA1, IL18R1, SHOX2, EBF2, DNAI2, SLC17A1, SGCD, CDC20, SHMT2, KCNE1, GPR37L1, IQCN, H2BC1, VCX3A, CCR4, SIGLEC11, HES7, HEY1, PDE4D, SBK3, DEFB134, MUC20, TRIM45,
VMO1, RGS4, CTBP1, TEX19, WDFY4, OMG, AIPL1, ZNF302, HRG, ZG16B, SYT15, KCNJ4, SERPINB3, LHFPL7, PCDHGB4, HMGCLL1, MRGPRX3
